Organism: Homo sapiens
Source: Enrichr library LINCS L1000 Chem Pert
Set type: genes differentially expressed after treatment with a drug or compound
Resource: https://clue.io/

Up-regulated or higher (168):
ABLIM1, ACLY, ACSL1, ACSL3, ADAMTS1, AGR2, AKAP7, AKR1C2, ALDOC, ANXA1, ANXA3, APPBP2, AQP3, ARMCX3, ASNS, ATP1B1, BASP1, C1R, C1S, CD163, CD24, CD36, CD47, CD55, CEACAM6,
CFD, CHGB, CKAP4, CRISPLD2, CSRP1, CST1, CST3, CSTA, CTSK, CYP51A1, DCLK1, DCN, DDIT3, DDIT4, DDR1, DEFB1, DNAJC12, DUSP4, ECM1, ELOVL5, ELOVL6, EPHA3, EPHX1, ERBB2, EVI2B,
F13A1, FADS1, FADS2, FASN, FCGR3B, FDFT1, FKBP11, G0S2, GLRX, GPX3, GRN, GULP1, H2AC6, HEXA, HEXB, HGF, HLA-DQA1, HMGCS1, IDH1, IDI1, IER3, IFI30, IFI6, IGFBP3, IGFBP4,
INSIG1, IRS2, ITGB5, KCNJ16, KDELR3, KLK11, KRT18, LAMA3, LAMP2, LCN2, LPIN1, LRRFIP1, LTBP3, LTF, LXN, LYZ, MAFB, MFAP5, MMP7, MSMO1, MT1X, MUC5B, NEU1, NKX3-1, NUCB2,
OAT, OLFM4, OSBPL8, PALLD, PDIA6, PDZK1IP1, PHGDH, PIK3R1, PLEKHB1, PNMA2, PPIC, PRAF2, PROM1, PRSS8, PSAP, PYCARD, RABAC1, RAP1GAP, RARRES2, RBP4, RHOB, RPS11, S100A12, S100A8, S100A9,
S100P, SAT1, SC5D, SCD, SCGB1D2, SCGB2A2, SDCBP, SERPINA3, SERPINE2, SFRP1, SH3BP5, SLC16A7, SLC30A1, SLC5A6, SLPI, SNX2, SPINK2, SQSTM1, SRPX, STC1, STC2, TARS1, TCN1, TCTN1, TENT5A,
TFF1, TFPI2, TIMP4, TM7SF2, TRIM16, TRIM29, TSC22D3, TSKU, TSPAN13, TXNIP, VAT1, VCAN, VTCN1, WFDC2, WIPI1, XIST, YPEL5, ZMYM2

Down-regulated or lower (59):
- DTL (denticleless E3 ubiquitin protein ligase adapter)
- MCM2 (minichromosome maintenance complex component 2)
- RYR1 (ryanodine receptor 1)
- ATF3 (activating transcription factor 3)
- DPYD (dihydropyrimidine dehydrogenase)
- CDC20 (cell division cycle 20)
- TBCB (tubulin folding cofactor B)
- BRCA1 (BRCA1 DNA repair associated)
- HBEGF (heparin binding EGF like growth factor)
- HLA-DQA1 (major histocompatibility complex, class II, DQ alpha 1)
- PLK1 (polo like kinase 1)
- GINS2 (GINS complex subunit 2)
- TUBB6 (tubulin beta 6 class V)
- TCP1 (t-complex 1)
- SKP2 (S-phase kinase associated protein 2)
- PCLAF (PCNA clamp associated factor)
- DHRS2 (dehydrogenase/reductase 2)
- BTG3 (BTG anti-proliferation factor 3)
- HLA-DQB1 (major histocompatibility complex, class II, DQ beta 1)
- NR2F1 (nuclear receptor subfamily 2 group F member 1)
- GATM (glycine amidinotransferase)
- MCM7 (minichromosome maintenance complex component 7)
- SMARCC1 (SWI/SNF related BAF chromatin remodeling complex subunit C1)
- EMP1 (epithelial membrane protein 1)
- CEBPA (CCAAT enhancer binding protein alpha)
- POLE2 (DNA polymerase epsilon 2, accessory subunit)
- SPINK1 (serine peptidase inhibitor Kazal type 1)
- MYBL2 (MYB proto-oncogene like 2)
- HPGD (15-hydroxyprostaglandin dehydrogenase)
- RPS4Y1 (ribosomal protein S4 Y-linked 1)
- NUP62 (nucleoporin 62)
- EMX2 (empty spiracles homeobox 2)
- CDCA4 (cell division cycle associated 4)
- SLBP (stem-loop histone mRNA binding protein)
- MAPKAPK5 (MAPK activated protein kinase 5)
- NETO2 (neuropilin and tolloid like 2)
- TMPO (thymopoietin)
- PDGFC (platelet derived growth factor C)
- CCNB2 (cyclin B2)
- DDX3Y (DEAD-box helicase 3 Y-linked)
- H2AX (H2A.X variant histone)
- BIRC5 (baculoviral IAP repeat containing 5)
- SPARC (secreted protein acidic and cysteine rich)
- LIG1 (DNA ligase 1)
- SIVA1 (SIVA1 apoptosis inducing factor)
- AHSA1 (activator of HSP90 ATPase activity 1)
- GINS1 (GINS complex subunit 1)
- DPH2 (diphthamide biosynthesis 2)
- FEN1 (flap structure-specific endonuclease 1)
- PDLIM1 (PDZ and LIM domain 1)
- NRGN (neurogranin)
- SERPINE1 (serpin family E member 1)
- CA2 (carbonic anhydrase 2)
- PRKCD (protein kinase C delta)
- POSTN (periostin)
- FANCI (FA complementation group I)
- PTGER4 (prostaglandin E receptor 4)
- CLDN8 (claudin 8)
- POLR2I (RNA polymerase II subunit I)

Gene set: LJP009 MCF7 24H-BI-2536-10
